Experiment: NFE2L2 MUT MOUSE GSE35160 CREEDSID GENE 624 DOWN
Species: Mus musculus (genes given as human orthologs)
Database: ChEA3 benchmark signatures
Content: genes that go down after a single transcription factor is knocked out, knocked down or overexpressed (GEO study)

Genes (237):
ABCB6, ABCC1, ABCC3, ABCC4, ABHD4, ACOT7, ACOX2, ADH1A, ADH7, ADTRP, AHNAK2, AKIRIN1, ALAD, ALDH3A1, ALDH9A1, ALDOA, AMPD3, ANXA4, APLNR, AQP1, ARRDC4, ASPRV1, ATP6V0C, ATP6V1A, AVPI1,
BACH1, BLMH, BLVRB, BNIP3, BPIFC, CAPN1, CAPNS1, CAT, CAVIN3, CBR1, CBR3, CD151, CDC34, CDSN, CERS3, CFD, CLTC, CNBP, COXFA4, CREG1, CRIP2, CST3, CST6, CSTB, CTSD,
CYB5A, CYP2G1P, CYSRT1, DAP, DEGS1, DMKN, DNAJA2, DUSP1, EIF4EBP1, ELOVL1, ENDOU, EPHX1, EPS8L2, ERO1A, ESD, F3, FABP5, FBXO2, FGFBP1, FLG, FLNA, FTH1, GABARAPL1, GAPDH, GCLC,
GCLM, GJA1, GLO1, GLRX, GLTP, GPLD1, GPRIN2, GPX2, GSR, GSS, GSTA1, GSTA2, GSTA3, GSTA4, GSTM1, GSTM2, GSTM5, GSTO1, GSTP1, H2AZ1, HADH, HEPH, HINT1, HK1, HMOX1,
HRNR, HSPB1, HTATIP2, IFRD1, IL36B, IL36G, INSIG2, IRX3, KLK8, KPRP, KRT1, KRT10, KRT14, KRT16, KRT78, KRTDAP, LCE1B, LCE1C, LCE1D, LGALS3, LIPM, LORICRIN, LXN, LYPD3, MAFG,
MAP2K3, MBOAT2, ME1, MEST, MFSD6, MGST1, MGST2, MID1IP1, MOCOS, MORF4L2, MREG, MT4, NDUFV1, NEAT1, NFE2L2, NHP2, NQO1, OAZ1, OSER1, OSGIN1, PAFAH2, PGAM1, PGD, PGRMC1, PIGQ,
PIR, PKM, PLA2G7, PLK3, POF1B, POLR3G, PPARD, PPP1CA, PPP2R1A, PRDX1, PRDX6, PRR13, PSMA2, PSMA5, PSMB4, PSMB5, PSMD5, PTGES3, PTGR1, RAB11A, RAB15, RAN, RARRES1, RHOB, RPL14,
RPL27A, RPLP0, RPLP1, RPS24, S100A11, SCPEP1, SDC1, SDCBP2, SDR16C6P, SDR42E1, SEC24D, SERP1, SERPINB11, SERPINB12, SERPINB5, SFN, SLC19A2, SLC1A4, SLC22A23, SLC25A5, SLC2A1, SLC3A2, SLC40A1, SLC48A1, SLC6A9,
SLC7A11, SLPI, SPRR2D, SQOR, SQSTM1, SRXN1, SULT2B1, SYNGR2, TALDO1, TCHH, TGM3, TKT, TLCD3A, TMEM165, TMEM40, TMPRSS4, TOMM5, TPPP3, TPT1, TREX2, TRIM29, TSPAN17, TSPO, TUBA4A, TUBB2A,
TWF1, TXNRD1, UBC, UBL3, UGDH, UGT1A10, URAHP, VCP, VIM, YPEL3, YWHAG, ZFAND5
